# LY-2584702 (tosylate salt)_SW 1271

Organism: Homo sapiens
Source: Harmonizome dataset Tahoe Therapeutics Tahoe 100M Perturbation Atlas
Set type: drug perturbation
Association: gene-drug perturbation associations by differential expression of gene following drug perturbation
Measurement: gene expression by RNA-seq

LY-2584702 (tosylate salt) perturbation in SW 1271 cell line (Tahoe Therapeutics)

Increased expression (100):
GAPDH, TPT1, ZC3HAV1, LDHA, IGFBP3, DSCAM, PHLDB2, FNDC3B, CD44, INTS6, ZSWIM6, SQSTM1, ITGA2, GNPDA1, PKM, NAP1L1, IFIT2, LOC102724023, CALM1, CRIM1, ERRFI1, ITGB1, RIGI, GOLGA4, SLC38A2,
IFIT3, NFAT5, S100A10, PABPC1, SMAD3, GOLGB1, TRIO, NFE2L2, DDX5, NFKBIA, DSTN, VIM, TPI1, BNIP3L, EIF1, H3-3B, ANXA2, UACA, ANO6, HLA-A, ADM, ANXA1, ERC2, MACF1, PALM2AKAP2,
RABGEF1, BRD2, C6orf62, SON, ANGPTL4, ABTB2, DST, DYNLRB1, NCEH1, PNRC1, USP34, DNAJA1, MAP4K4, AKT3, NR3C1, IGF2BP2, HSP90AA1, NEDD4L, ABL2, DENND4A, JMJD1C, HSP90B1, ARHGAP5, MYH9, BOD1L1,
FTL, EIF4G2, SIK2, KPNA4, KMT2C, LRRFIP1, VPS13C, BTG1, PHF3, BBX, EGR1, PRKCA, CAPRIN2, ZBTB20, MBNL1, SEC62, HSPA8, KLF10, UGP2, RPL32, RPL30, ESYT2, NR1D2, PRRC2C, HILPDA

Decreased expression (100):
MT2A, PICALM, PTMA, PCCA, TPM4, NPM1, HNRNPC, POTEF, SERPINE2, LCORL, FN1, CENPF, PRKDC, ARB2A, MAP1B, SHANK2, AGAP1, TPX2, MIS18BP1, CLTC, MRE11, RPS10, DIAPH3, ACTR3, NUP58,
NAMPT, SLCO4A1, PJA2, UQCC1, SNX14, PYGL, RHEB, MAP4K3, MYO9A, BTAF1, YWHAZ, NCAPD2, SPTBN1, CDYL, DHX36, HSPA5, CEP95, DNER, SRBD1, MAP2K4, RPL28, TRPM7, CABIN1, NUCKS1, PTPN12,
KHSRP, CLIC1, RALGDS, LGALS1, TBC1D2B, SRGAP1, TUBB4B, SFSWAP, RAD21, ARPC2, HELZ, CLASP1, KHDRBS1, MPHOSPH9, SIN3A, UBR4, PTMS, CKAP5, RBM39, PTPRK, ATG13, IMMT, TM9SF4, EIF2S3, CWC27,
LAMA4, SPRED2, POLD3, TTK, NCOA7, MMAB, TNKS, PPME1, CNOT1, BTBD9, TUT4, ARFGEF2, PNISR, ZFAND3, ANTXR2, RPRD1B, ACIN1, AP3B1, ZMYND8, GLS2, RAD23B, SET, CDKAL1, SEC24D, RAB10
